Organism: Homo sapiens
Source: Enrichr library LINCS L1000 Chem Pert
Set type: genes differentially expressed after treatment with a drug or compound
Resource: https://clue.io/

Up-regulated or higher (51):
- ABI3BP (ABI family member 3 binding protein)
- AGK (acylglycerol kinase)
- CARD8 (caspase recruitment domain family member 8)
- COA1 (cytochrome c oxidase assembly factor 1)
- ADH5 (alcohol dehydrogenase 5 (class III), chi polypeptide)
- KCNK1 (potassium two pore domain channel subfamily K member 1)
- ABCD3 (ATP binding cassette subfamily D member 3)
- SMYD3 (SET and MYND domain containing 3)
- COPS7B (COP9 signalosome subunit 7B)
- BMP3 (bone morphogenetic protein 3)
- MBNL1 (muscleblind like splicing regulator 1)
- SPICE1 (spindle and centriole associated protein 1)
- JUN (Jun proto-oncogene, AP-1 transcription factor subunit)
- ALOX5AP (arachidonate 5-lipoxygenase activating protein)
- GZMA (granzyme A)
- GRID2 (glutamate ionotropic receptor delta type subunit 2)
- IPPK (inositol-pentakisphosphate 2-kinase)
- KLHL27 (kelch like family member 27)
- FAM234B (family with sequence similarity 234 member B)
- CCDC81 (coiled-coil domain containing 81)
- TM4SF1 (transmembrane 4 L six family member 1)
- CACNA1G (calcium voltage-gated channel subunit alpha1 G)
- OAZ2 (ornithine decarboxylase antizyme 2)
- ASRGL1 (asparaginase and isoaspartyl peptidase 1)
- SIGLEC8 (sialic acid binding Ig like lectin 8)
- CNDP2 (carnosine dipeptidase 2)
- KNOP1 (lysine rich nucleolar protein 1)
- C5 (complement C5)
- ACHE (acetylcholinesterase (Yt blood group))
- CHD1L (chromodomain helicase DNA binding protein 1 like)
- NTRK2 (neurotrophic receptor tyrosine kinase 2)
- CCKBR (cholecystokinin B receptor)
- FOXF1 (forkhead box F1)
- CEP76 (centrosomal protein 76)
- ERLIN1 (ER lipid raft associated 1)
- VAPB (VAMP associated protein B and C)
- NRF1 (nuclear respiratory factor 1)
- PAGR1 (PAXIP1 associated glutamate rich protein 1)
- ENSA (endosulfine alpha)
- ATP2C1 (ATPase secretory pathway Ca2+ transporting 1)
- ABI2 (abl interactor 2)
- PLA2G2E (phospholipase A2 group IIE)
- BTBD3 (BTB domain containing 3)
- MNAT1 (MNAT1 component of CDK activating kinase)
- ZSCAN12 (zinc finger and SCAN domain containing 12)
- PLCE1 (phospholipase C epsilon 1)
- PTMA (prothymosin alpha)
- DPY19L2P2 (DPY19L2 pseudogene 2)
- BCL10 (BCL10 immune signaling adaptor)
- TAX1BP1 (Tax1 binding protein 1)
- CCND2 (cyclin D2)

Down-regulated or lower (82):
- MBNL2 (muscleblind like splicing regulator 2)
- PVALB (parvalbumin)
- ICAM3 (intercellular adhesion molecule 3)
- CD84 (CD84 molecule)
- HTR5A (5-hydroxytryptamine receptor 5A)
- DMC1 (DNA meiotic recombinase 1)
- CCND3 (cyclin D3)
- LAMA3 (laminin subunit alpha 3)
- FAM174B (family with sequence similarity 174 member B)
- ACSL1 (acyl-CoA synthetase long chain family member 1)
- HBS1L (HBS1 like translational GTPase)
- HS6ST1 (heparan sulfate 6-O-sulfotransferase 1)
- ASGR1 (asialoglycoprotein receptor 1)
- IL21R (interleukin 21 receptor)
- CENPM (centromere protein M)
- CREB3L1 (cAMP responsive element binding protein 3 like 1)
- ELK4 (ETS transcription factor ELK4)
- PIGB (phosphatidylinositol glycan anchor biosynthesis class B)
- APBA1 (amyloid beta precursor protein binding family A member 1)
- TRAM2 (translocation associated membrane protein 2)
- ACAT2 (acetyl-CoA acetyltransferase 2)
- PTK2 (protein tyrosine kinase 2)
- SCP2 (sterol carrier protein 2)
- AHNAK (AHNAK nucleoprotein)
- CALU (calumenin)
- IDE (insulin degrading enzyme)
- DSP (desmoplakin)
- ADCY2 (adenylate cyclase 2)
- KPLCE (KPRP N-terminal and LCE C-terminal like protein)
- CCR9 (C-C motif chemokine receptor 9)
- NOSIP (nitric oxide synthase interacting protein)
- CLEC4M (C-type lectin domain family 4 member M)
- CD4 (CD4 molecule)
- EHMT1 (euchromatic histone lysine methyltransferase 1)
- RNMT (RNA guanine-7 methyltransferase)
- LOC220594
- HLA-DRB6 (major histocompatibility complex, class II, DR beta 6 (pseudogene))
- ALDH9A1 (aldehyde dehydrogenase 9 family member A1)
- ATG9A (autophagy related 9A)
- ARPC2 (actin related protein 2/3 complex subunit 2)
- ATP6V1D (ATPase H+ transporting V1 subunit D)
- CD9 (CD9 molecule)
- FXYD7 (FXYD domain containing ion transport regulator 7)
- AHCYL2 (adenosylhomocysteinase like 2)
- DCAF7 (DDB1 and CUL4 associated factor 7)
- COASY (Coenzyme A synthase)
- CEP85 (centrosomal protein 85)
- TUBB6 (tubulin beta 6 class V)
- PLS1 (plastin 1)
- AKR1C1 (aldo-keto reductase family 1 member C1)
- APOA1 (apolipoprotein A1)
- ACAA1 (acetyl-CoA acyltransferase 1)
- NRG1 (neuregulin 1)
- CD93 (CD93 molecule)
- GNPDA1 (glucosamine-6-phosphate deaminase 1)
- NRAS (NRAS proto-oncogene, GTPase)
- EML3 (EMAP like 3)
- CCL5 (C-C motif chemokine ligand 5)
- ITFG1 (integrin alpha FG-GAP repeat containing 1)
- CHRNA4 (cholinergic receptor nicotinic alpha 4 subunit)
- ARHGAP15 (Rho GTPase activating protein 15)
- IL1B (interleukin 1 beta)
- DKFZP434A062 (uncharacterized LOC26102)
- ATP2A3 (ATPase sarcoplasmic/endoplasmic reticulum Ca2+ transporting 3)
- MCM3 (minichromosome maintenance complex component 3)
- ADAMTS7 (ADAM metallopeptidase with thrombospondin type 1 motif 7)
- ADAM28 (ADAM metallopeptidase domain 28)
- CD3E (CD3 epsilon subunit of T-cell receptor complex)
- PYGL (glycogen phosphorylase L)
- ATF4 (activating transcription factor 4)
- STK10 (serine/threonine kinase 10)
- ALDOA (aldolase, fructose-bisphosphate A)
- DAG1 (dystroglycan 1)
- CSTF1 (cleavage stimulation factor subunit 1)
- CTNNA1 (catenin alpha 1)
- SYK (spleen associated tyrosine kinase)
- CCDC144A (coiled-coil domain containing 144A)
- CACNB2 (calcium voltage-gated channel auxiliary subunit beta 2)
- UTP25 (UTP25 small subunit processome component)
- BRCA1 (BRCA1 DNA repair associated)
- LYRM1 (LYR motif containing 1)
- CPNE6 (copine 6)

Gene list: CPC006 VCAP 6H-tpca-1-10.0
